# BE-16-VM54_1uM

Organism: Homo sapiens
Source: Harmonizome dataset NIBR DRUG-seq U2OS MoA Box Gene Expression Profiles
Set type: drug perturbation
Association: gene-drug perturbation associations by differential expression of gene following drug perturbation
Measurement: gene expression by RNA-seq

Dose=1uM, Carbidopa, Dopa decarboxylase inhibitor targeting DDC (Novartis, 34359)

Increased expression (18):
- CST3 (cystatin C)
- TGFB1I1 (transforming growth factor beta 1 induced transcript 1)
- PPDPF (pancreatic progenitor cell differentiation and proliferation factor)
- HSPB1 (heat shock protein family B (small) member 1)
- TNNT1 (troponin T1, slow skeletal type)
- RRP9 (ribosomal RNA processing 9, U3 small nucleolar RNA binding protein)
- SNU13 (small nuclear ribonucleoprotein 13)
- LMNA (lamin A/C)
- CD59 (CD59 molecule (CD59 blood group))
- CSNK2B (casein kinase 2 beta)
- UBE4B (ubiquitination factor E4B)
- ZNF90 (zinc finger protein 90)
- SLC12A7 (solute carrier family 12 member 7)
- MICALL1 (MICAL like 1)
- RABAC1 (Rab acceptor 1)
- TMEM115 (transmembrane protein 115)
- UCK2 (uridine-cytidine kinase 2)
- RPS11 (ribosomal protein S11)

Decreased expression (6):
- HIKESHI (heat shock protein nuclear import factor hikeshi)
- JPT1 (Jupiter microtubule associated homolog 1)
- ANAPC11 (anaphase promoting complex subunit 11)
- RPL11 (ribosomal protein L11)
- G3BP2 (G3BP stress granule assembly factor 2)
- RPL19 (ribosomal protein L19)

Link: https://pubchem.ncbi.nlm.nih.gov/compound/34359
